Organism: Mus musculus (genes given as human orthologs)
Source: Harmonizome dataset RummaGEO Gene Perturbation Signatures
Set type: gene perturbation
Association: gene-gene perturbation associations by differential expression of genes across RNA-seq samples from NCBI GEO
Measurement: gene expression by RNA-seq

Increased expression (222):
ABCA2, ABCB11, ABCD2, ABLIM1, ACBD3, ADCK5, ADGRF1, ADGRG2, ADGRL2, AFP, AIRE, AJUBA, AK4, AMDHD1, AMPD1, ARHGAP32, ARHGEF15, ARHGEF7, ASAP3, ATXN1, BMP2K, BPTF, BRD4, CABLES2, CADM1,
CAPN10, CBR1, CCDC86, CCND1, CHD1L, CLIC3, CLN5, CNST, COPA, CORO7, CRIM1, CRIP2, CRLS1, CTH, CTSC, CXADR, CYP26A1, CYP2F1, DDAH1, DDHD1, DDX21, DHRS9, DISP2, DLL1, DMXL2,
DNAH1, DOP1B, DUS1L, DUSP3, DUSP6, DUSP8, EIF2B4, EPHA1, EPPK1, ERO1B, EXT1, FAM241A, FAM47E, FAM81A, FGFR2, FMNL2, FMO5, FRYL, FYB2, GATAD2A, GCH1, GCNT2, GMFB, GMNC, GNL3,
GORASP2, GPR39, GPRC5C, GRAMD1C, GTPBP3, H2AX, HERC1, HES1, HIPK2, HMGA1, HSD17B2, IGF2BP2, IL2RA, INF2, INSIG2, INTS6, KDM2A, KIAA1191, KLHL3, LACC1, LAMTOR1, LDLRAD4, MAFF, MAL2, MAP4K4,
MAST2, MCMBP, MDN1, MED12, MKLN1, MRAP, MYBBP1A, MYO1C, NCOA6, NET1, NFAT5, NFX1, NOL9, NOP56, NR0B2, NR1I2, NRIP1, NUP54, ORMDL3, OSGIN1, PAXX, PI16, PICALM, PITPNM2, PKP2,
PLA2G6, PLCL2, PLK2, PLPP2, PLPP5, PPL, PREB, PRG4, PTGDS, PTH2R, PTPN21, RAB6A, RANBP10, RAP2C, RARG, RASGRP2, RBBP8, RELA, RHBDF1, RHOD, RHPN2, RNF24, RNPEP, RRP1B, SCO2,
SCYL2, SEC22B, SEC24A, SEC24D, SEC31A, SELENOI, SH3BP2, SH3YL1, SHANK2, SHROOM1, SLC16A12, SLC17A4, SLC20A1, SLC30A1, SLC35D2, SLC35G1, SLC51B, SLC52A2, SLC6A13, SLC6A6, SLTM, SMPD3, SMURF2, SOWAHB, SPECC1,
SPRED1, SQOR, SQSTM1, SRP72, SRPRA, STAU1, STK24, TANC1, TBC1D24, TBC1D2B, TBL3, TCOF1, TDP2, TFCP2L1, TGFBR2, THRB, TLCD4, TLE4, TM4SF4, TMEM131, TMEM141, TMEM229A, TMEM248, TMEM71, TNFRSF12A,
TPR, TRIO, TRRAP, TUBB2A, TXNDC5, TXNRD1, TYMP, UBL3, UNC119, UROC1, UTRN, VCL, VPS37C, WDFY3, WFDC1, XK, ZBTB20, ZFYVE16, ZMIZ2, ZNF106, ZNF385A, ZYX

Decreased expression (181):
PPIF APOH HLCS SCNN1A ERG28 SEPHS2 CAMK1D KHDRBS3 BCKDHB TEKTIP1 PFKL MVK CASP3 RNASE4 PEDS1 WDR93 PACSIN3 DPY19L1 TMX2 KCNN2 COMMD3 AGT EGR1 SLC44A1 CAPN11
FAABTP PPM1K SLC16A10 HGSNAT ST6GAL1 EI24 UBE2L6 CCDC85B SLC25A42 SORBS3 TTC39C CFAP36 SUB1 ACOX2 DCAF11 ANK3 NAP1L1 ERBB3 PDK2 DHCR7 QPRT ENHO HEXA BLNK KYNU
PMVK SRGAP3 HSD3B7 RND1 BLMH PLG RAB4A RDH11 TMEM63A C8B LGALS8 C1D ABHD4 ARFGAP2 TDO2 GPR155 FOXA2 SYT11 HFE COQ9 GPT2 SLC67A1 SPON2 SLC22A4 APOA1
TM2D2 ANP32A TMEM254 LSS ZFAND4 MICU2 UBE2U PHOSPHO1 SNTB1 GFM1 TMEM243 EPS8L2 FDXR ACAT1 NOXO1 SPOP FMN1 PRDX3 SLC1A2 TPST2 GPR137 EBP SAXO6 DQX1 TATDN3
GOT1 MPV17L ALAS2 OMA1 POLB AGXT PGAP2 NQO2 KCNK10 NSDHL CALD1 PLBD1 C6 FBXL5 ABHD18 MRPL27 DNAI1 TMX4 C1RL DPY19L3 HAO1 SCARA5 PPIB HCRTR2 PFKFB1
LAP3 STARD7 ALDH16A1 UGDH CLCC1 SLC26A1 CDO1 CYP8B1 LAMP2 IDH1 LGR4 MIMS2 PPP2R5A DMAC2 KLC4 MDP1 DLG3 IDI1 ADORA1 RPL3 QDPR PRDX1 SRI S1PR5 GJB1
BMP1 MSMO1 NT5C TMEM266 ACSL4 ANG FOXP1 SLC38A4 FDPS UQCC3 SCPEP1 SOX30 ZNRF1 PACRG ATP8B4 NUDT1 CREG1 TTC38 RAB13 PPIP5K2 PIR LRIT2 OMD STARD3NL ADRB3
FADS1 CHIC1 MCM10 NAT9 HACD3 TMEM184C

Gene set: GSE149075_8_v_4_foxa2_mouse
rna seq wt gw4064 veh liver age 8 12 weeks vs rna seq foxa2 ko gw4064 liver age 8 12 weeks (RummaGEO, )
Study: GSE149075
Link: https://rummageo.com/term-search?q=GSE149075
